Organism: Homo sapiens
Source: CM4AI KOLF21J CRISPRi Gene Perturbation Atlas, Harmonizome

Up-regulated genes (249):
LMOD3, NMBR, SPATA31H1, ABCC1, ARGFX, LY6G6D, SMIM45, PHLDB2, TTC29, TMT1B, TSN, PNMA8C, NTRK1, HLX, LRMDA, WDR93, CNDP1, C14orf119, SEH1L, CFAP97D1, C10orf67, TMEM217, PCDH12, MBTPS2, MAP1B,
STK32A, FAIM2, ALDH8A1, ADAM19, ZNF98, KLF4, NDP, F7, RTN4R, SIGLEC16, TMEM45B, EXOC1L, SERPINB5, A3GALT2, BTG4, LY96, ATP13A5, ARHGAP40, TSPAN32, SBSN, DIDO1, CELSR2, STING1, WDR25, ATP6V0D2,
ADAM29, GSTT2B, MLN, GPR162, H2AC13, ZNF571, F11R, DLX6, ASPDH, PGAM4, PCDHGA4, CHST8, LOC124904542, SFXN3, INCENP, ADAMTSL2, PPP1R14C, TMEM86A, WFDC1, DLEU7, UCP3, POF1B, NTSR2, GPALPP1, CSNK2B,
SHISA3, C10orf90, CHN2, FAM81A, LRRC40, HLF, EPHB3, MBD3L3, GBP4, TRPM2, ALDH3B1, TOMM20L, NXPH4, CXCR6, MAPK11, SIPA1, H2BW1, ANKRD55, PGPEP1L, CXCL2, FCMR, PSTK, TSPO2, SLC24A5, IMMP1L,
CLEC3A, RGPD8, TMEM100, SAMD7, NEU4, PTPN7, CKM, NR1I3, C9orf43, GTF2E1, GSTM5, GALNT15, HLA-DRB5, ERFL, IRX1, POLR2J2, PGR, SDSL, NEURL1B, RASSF4, YOD1, PCDHB6, SLC22A13, IRX4, EZHIP,
IGFL3, HELT, DDX4, SIK1, SLC25A11, MAPKAP1, TEX29, CDCP2, CRYGN, ICAM2, TMEM174, LBX2, TKTL1, BBS9, UNC13A, NOTCH2NLR, NCR3, CDIPT, LARP4, GPR149, KCNIP4, CCL15, SYT15, KIAA2012, PDC,
GRAP2, USP26, OR10AG1, CST7, HNF1A, CSF1, CRYBB2, HES7, RIPOR2, SMCO3, DPRX, BIN2, ST6GALNAC2, CYP2C19, CYP2A13, MAPRE3, ABCA8, GLRA3, BTNL9, PIPOX, SPDEF, UGT1A7, PRSS56, LMF2, STMND1,
ABCD1, SLIT3, TMPRSS13, IL40, C15orf62, TMEM88, PLSCR2, RNF25, CST1, TEX12, GOLGA8T, TCEA3, APOA5, ZC3H12D, PIWIL3, LOC124902436, TMEM52B, NOBOX, CPLX2, UPK3A, ZPLD1, ERICH4, GP1BB, PLPP4, SMIM10L2A,
CFAP99, C3orf85, DENND4B, GH2, PDLIM1, SLC30A7, RABGAP1, PRB4, COXFA4L3, HTRA4, SAMD5, S100A9, FDXR, FN1, SMIM22, FZD1, SPATA4, RIIAD1, NOTCH3, TMEM119, PGM5, NT5C1A, SCEL, ACTR1B, ENTPD3,
AMPD1, ASGR2, B3GALT2, HSD3B7, CTSV, LOXL4, PROX2, IFITM5, CASP4, CRYBA1, AKR1B15, LTB, MCOLN2, C2orf66, RAB7B, AKT3, SLC1A2, KLHL1, NR3C1, MSMP, NKX3-2, SIX3, ZC3H11D, FGF21

Silenced gene: B3GNT7
